Organism: Homo sapiens
Source: Enrichr library LINCS L1000 Chem Pert
Set type: genes differentially expressed after treatment with a drug or compound
Resource: https://clue.io/

Up-regulated or higher (129):
DDB2, MBNL2, IFNA2, DCTD, ANKRD10, CDHR1, HHEX, ALDOB, CT62, PRB1, CGREF1, STIMATE, ADRA1A, ATP2A3, DNAH17, RASGRF1, TP53, B9D2, NFATC4, PHGDH, EDNRB, SASH3, ACO2, CDH15, CASP6,
TMEM267, ABL1, DHRS2, BCKDK, PVRIG, LILRB3, MELK, GCAT, HELZ, F13B, HSPG2, NR2E1, ASCC1, CIB2, ERGIC3, KIF5C, FN1, LYRM1, ANKRD12, NUP133, PKP3, DNAJC4, PROS1, ERLIN1, AKAP8L,
DOCK6, BCL10, TMEM258, BASP1, DENR, GSDME, RAB3GAP1, CASP1, ARG2, ADCY2, DDX27, HIGD1A, JAK3, CREB3L1, SEC61A2, INPP1, HBS1L, CDC45, POLD4, PSMC6, CCNA2, AURKA, HLTF, CEP97, NAXD,
TBC1D4, NR2C2, DUSP1, HADHA, EP300, FOXC2, CD79A, ITGB5, AVEN, IER3IP1, COL8A1, WWOX, CD40, CGGBP1, CCNF, SLC35F2, BNC2, PRDX6, PTK2B, C6orf62, DEXI, APOB, ABHD2, HLF, DTX3,
DSG2, ZNF132, AMT, ETHE1, B3GALT1, CLN3, MOCS2, FPR3, HEBP1, AP1M2, TFDP1, CCNL2, CACYBP, APOE, FAM53B, CD81, CNTN1, CRBN, NR1H2, WDR26, CDC42, HELLS, AMZ2, TMEM8B, LOXL1,
ERAP1, CEP72, HSPH1, RITA1

Down-regulated or lower (83):
BBIP1, ZNF79, PHKA1, MTCL1, ZNF10, CHML, GAPDH, L1CAM, HLA-DMA, ZSCAN12, EIF2B3, KLHDC8A, MLX, ACAA2, CALML4, PIN1P1, HMOX1, DPYSL4, MAP2K3, BAIAP3, CAMK2B, NEU2, SLC30A10, AMDHD2, PLSCR4,
PARM1, PLSCR2, ZNF395, ATXN10, RBKS, COPS8, CPNE6, PTPRO, RFC5, KCNA3, PPP1R14B, SRCAP, ATP6V1C1, LDHC, AASS, LEPR, LAMA2, RAC2, ZNHIT3, LINC01565, ZYX, COPZ1, FERMT2, EYA2, AP1S1,
ZNHIT2, FDFT1, PLXDC1, SLC38A6, ASPM, TMCO1, HINT1, DAXX, ATP5PF, PGM5, H2BC8, FBXO9, ZNF787, PLP1, H4C4, CALML5, TM4SF1, ASAP2, SLC29A1, ZNF783, CPOX, ZSCAN16, ALDH7A1, ADM, GABPB1,
LOC100508797, STAT5B, KRT10, ZNHIT6, PTPRF, COPS7B, CLEC1B, DTNA

Gene set: CPC006 HCT116 6H-7b-cis-10.0
